Retinoic acid_HOP62
Homo sapiens, Harmonizome dataset Tahoe Therapeutics Tahoe 100M Perturbation Atlas

Retinoic acid perturbation in HOP62 cell line (Tahoe Therapeutics)

Set type: drug perturbation
Association: gene-drug perturbation associations by differential expression of gene following drug perturbation
Measurement: gene expression by RNA-seq

Increased expression (100):
PLOD2, HSP90AA1, TRIO, FAM13A, PTK2, HSP90AB1, GBE1, MAP4K4, HSP90B1, SLC2A3, PITPNC1, UACA, MYO10, SIPA1L1, RUNX1, ENO1, ZBTB38, RRM2, SPOCK1, HIVEP2, P4HB, COL6A3, MT2A, SEPTIN9, ADM,
CALR, WWOX, FOSB, MSN, FLNB, PPARD, DST, AXL, PTPRM, SMAD3, GNPDA1, KTN1, KHDRBS3, CRIM1, MAP1B, NAV1, TM4SF1, GAPDH, ANKRD11, CTNNA1, TGFB1, PFKFB4, NUCKS1, ERO1A, INTS6,
NALF1, ASAP2, DTNA, PTPN14, RCOR1, TNS1, RPS6, RNF145, RPS8, GPRC5A, KMT2E, MYO1B, FTL, GRAMD1B, HILPDA, MACF1, ZSWIM6, MPRIP, UBA6, NRIP1, RNF24, ZNF638, RAI14, LOC102724023, GLS2,
PKM, PTMA, NCOR2, EFNA5, B2M, BICD1, PLAUR, NFKB1, CALM1, PRKDC, HNRNPA2B1, KIAA1217, KPNA4, TPT1, PPP1R15A, TPM3, P4HA1, RYBP, ITGA2, RHBDF2, DOCK5, MCL1, RPS3, HELZ, APLP2

Decreased expression (100):
FN1, GLIS3, CDH13, HMGA2, LOX, VIM, TNNC1, IGF2, TENM2, ANKRD28, CD44, COL6A2, DCBLD2, SBF2, OSMR, RRBP1, EGR1, TMSB10, KLF7, LAMB3, FMN1, PJA2, MYL12A, OGA, FNDC3B,
RASSF8, HDLBP, ALDH1A3, ERRFI1, TAS2R14, HSPA5, SDK1, SERPINE1, ARL6IP1, LOC112694756, NDRG1, FSTL1, RTN4, COL6A1, VCL, ZBTB20, RAD21, AHNAK, FBXL2, INHBA, P4HA2, TMEM263, NECTIN2, ARF1, ZNF217,
EIF1, SGO2, UBE2E2, LCORL, CAVIN1, EXT1, CD109, RB1CC1, ARPC2, DUSP6, HIF1A, COL4A2, CANX, TGFBR2, F3, POLR2A, THBS1, RNF149, SCLT1, NF1, SPRY4, EPN2, ACTG1, PTGS2, GOLT1B,
BRIP1, SEC24D, FAM114A1, BIRC6, PTPN12, ANKRD12, ARHGAP5, AKT3, GGNBP2, PRRC1, IGF1R, TMEM165, PTTG1IP, PCBP3, AP3B1, CEP95, PDE10A, APOLD1, SEC31A, SUPT3H, MAPK8, PAN3, WDR26, RFX8, CDCP1
